Organism: Homo sapiens
Source: Harmonizome dataset LINCS L1000 CMAP CRISPR Knockout Consensus Signatures
Set type: gene perturbation
Association: gene-gene associations by differential expression of gene A following perturbation of gene B
Measurement: gene expression by L1000 assay

Increased expression (249):
TMEM158, RRS1, MAP7, SPRED2, MYBL1, ADAT1, SIRT3, SLC6A8, SERPINE2, GLOD4, CHEK2, CDC20, CHI3L1, CDH3, PRKCA, COL6A2, GAL, ENO2, SLC3A1, MMP9, IGFBP5, RAPSN, LIN28A, PRKCSH, NUSAP1,
MAN1C1, KPNA6, FOXM1, CA12, PLPP3, FGFR3, FASN, KRAS, IPO13, ABCC4, ZFP36L2, EIF3L, DDX21, COL6A1, NVL, MAP3K5, ZNF580, PASK, SH3BGRL, ARHGAP22, CBS, STEAP3, LMNB2, NTS, SSBP3,
DDX41, RAB26, DNMT3B, KCNN2, ISYNA1, TSPAN5, RNF24, P4HB, COL1A2, BSG, DDR2, FZD2, TRIB2, DGKZ, CROCCP2, AKR1B1, CD81, DCT, TLN1, RAD21, ACADVL, CCNF, KIF20A, DDX17, IGFBP6,
CKAP4, HMGN5, CTSZ, CHKB, ADM, VCAM1, OLFM4, NANOG, RAD23B, CELP, RBM38, SSBP2, LDHB, CD9, CRISP3, NEK2, OXA1L, ANP32E, KCNMA1, XPO7, F12, EIF4B, LYN, MLEC, USP7,
FHOD3, EEF1A2, SREBF2, PDP1, SLC37A4, FADS1, NES, EPHX2, NME3, NOP53, FST, CHST2, TSPAN4, POLD1, MAN2A1, PKM, PDE8B, DENND2B, LMNB1, DNM1, NRGN, FBXL14, SLC25A1, KIF11, ANKRD11,
EHMT2, FAM13A, VEGFA, TPSAB1, ESPL1, IDH2, DDX11, XIC, SNRPA, IFT122, FJX1, SREBF1, CPSF1, EIF2S3, TAF15, KIF15, FAM234B, TAF5, NEAT1, SLC38A10, TROAP, TIMM22, PTCH1, PDPK1, H1-0,
PSIP1, CTBP2, PRKD3, JUND, PACSIN3, LONP1, BUB3, LTBP2, BRD4, LDOC1, CRABP1, CDC25B, CEP70, CBX7, TBL1X, ARHGAP32, ARHGEF9, GSE1, IKBKE, ATRX, MFAP3L, GCG, QPCT, APLP2, LRIG1,
TMEM45A, GDF3, ADCY1, GABBR1, MBOAT2, TRIM44, BTBD2, ABCF1, INTS1, FAM193B, IL7R, HDAC6, PLK1, DHTKD1, AKAP8, CYP26A1, PTP4A2, LIG1, EIF5B, CENPBD2P, VTCN1, CCDC47, NCAPG2, ROGDI, SLC26A6,
ANPEP, HMG20B, PSRC1, CTPS1, DCAF15, SV2A, TARDBP, ASB8, NSD2, IRF2BP1, VANGL1, PRG2, SLC25A22, LBR, HAPLN1, NFIC, KIF18B, DEPTOR, HERC2, HMGB2, RFTN1, YKT6, GNAS, TRAF5, RCAN1,
SGSM2, ANTKMT, BEX3, ENAH, UGT2B28, UGT2B17, PRKDC, EFR3A, KIF4A, ADGRL1, C2CD5, MAZ, GRIA2, TXLNA, PRKAR1A, WEE1, TLE2, HNRNPH1, POMT1, HGS, FEN1, MAN1A2, SEC63, SSX2IP

Decreased expression (250):
IFI27, FABP4, ANXA3, CXCL8, S100P, LGALS13, IFI44L, TM4SF1, IFI44, ISG15, MX1, F2RL1, SLPI, MECOM, TSPAN8, CXCL2, ATF3, IFIT1, CFD, MTUS1, ALDH1A1, CHRDL1, NFATC3, CCL20, CD55,
MS4A4A, FABP5, TCIM, AGR2, TSPAN13, CXCL1, CLIC5, HBB, IFI6, CCL4, AOPEP, AKR1C3, CCL8, S100A9, MT1M, RAB11FIP1, TMEM100, OAS2, HSPA1A, CDKN1A, HSPB8, NAT1, AKAP12, DHRS2, MBD1,
IL1RN, ADH1B, SERPINB1, ADIRF, BTG2, GPRC5A, COL14A1, NEDD9, CYP1A1, CRYAB, S100A8, TSPAN1, PLA2G2A, OAS1, BCL2A1, HBEGF, CLEC2B, EGR3, THBD, LPAR6, IL6, TNFSF10, CDH5, CYP4B1, RARRES2,
GPX2, FZD6, LGALS3BP, LCP1, SP110, CD69, CEACAM6, C7, EFNA1, SLN, MS4A6A, IFIT3, CD93, ANOS1, ZBED2, NSG1, TXN, CAV2, CCN2, GIMAP6, ISG20, CSTA, JPT1, ADIPOQ, EVI2A,
ITIH5, COX7A1, FCGR2B, VSIG4, GCH1, NCF2, SPATS2L, MSR1, AREG, ASXL2, PROM1, DCN, CCNA2, LYZ, DKK1, FXYD3, CCL2, ADGRG2, LAMA2, BST2, APOD, PMAIP1, CD86, GIMAP4, ABCA8,
SLC12A2, TNNC1, KLF6, SELE, IGF1, CASP4, REEP5, GBP2, ALOX5, EGR2, TCN1, RTP4, SLC6A14, KLK11, TACSTD2, AQP1, GCNT3, CASP10, BIRC3, CLDN5, PTGS2, KLK10, BTG3, CALCRL, PXMP2,
ACKR3, FOLR2, LY96, DMAC2L, LMCD1, TPPP3, GPR65, SNAPC1, H2BC12, TJP2, PTK2, OAS3, EGFL6, HMOX1, C3AR1, IL18, PIGP, TIMM8B, HTR2B, CFI, CYTIP, TENT5A, DEFB1, MX2, LY86,
RAB32, FHL2, MVP, ICAM2, EGR1, PLN, EMP1, PPARG, LYPD1, ZNF706, VWF, MT1E, SLC19A2, ECM2, AHR, SERPINB5, SASH1, TGFBR2, SCEL, MEOX2, CPVL, GRK5, ADGRF5, HSPE1, ANXA2P2,
HIGD1A, MNAT1, EMCN, OASL, C5AR1, SPON1, MAFB, P2RY14, TMBIM1, SAMD9, DNAJB4, EDN1, NFKBIA, TLR7, HSPA6, CYBB, SAMSN1, DNAJC12, FPR1, LAMP3, TFPI, PTS, FOSL2, ARHGEF3, FRMD4B,
ARAP2, XAF1, CTSC, ITGAM, AGTR1, NEBL, ABAT, KRT13, S100A11, CFB, LIMK2, PALMD, SORBS1, IL2RA, ABCG1, FCGR2A, PLSCR1, HSBP1, PCSK5, MAP1LC3B, CNTN1, IFI35, MYBPC1, MORC4, FHL1

Set: NUP42
nucleoporin 42 (NCBI Entrez Gene Database, 11097)
Link: https://ncbi.nlm.nih.gov/gene/11097
